Set: CPC017 A375 6H-cycloheximide-10.0
Species: Homo sapiens
Database: Enrichr library LINCS L1000 Chem Pert
Set type: genes differentially expressed after treatment with a drug or compound
Resource: https://clue.io/

Up-regulated or higher (89):
- CSGALNACT2 (chondroitin sulfate N-acetylgalactosaminyltransferase 2)
- MFNG (MFNG O-fucosylpeptide 3-beta-N-acetylglucosaminyltransferase)
- EN1 (engrailed homeobox 1)
- MTCL1 (microtubule crosslinking factor 1)
- UTP14A (UTP14A small subunit processome component)
- ARHGAP33 (Rho GTPase activating protein 33)
- CAP2 (cyclase associated actin cytoskeleton regulatory protein 2)
- NSUN6 (NOP2/Sun RNA methyltransferase 6)
- AQP1 (aquaporin 1 (Colton blood group))
- RAD50 (RAD50 double strand break repair protein)
- PPFIBP2 (PPFIB scaffold protein 2)
- ZPBP (zona pellucida binding protein)
- LOC100287483
- TAF1A (TATA-box binding protein associated factor, RNA polymerase I subunit A)
- EZH2 (enhancer of zeste 2 polycomb repressive complex 2 subunit)
- GRM5 (glutamate metabotropic receptor 5)
- ELAC2 (elaC ribonuclease Z 2)
- ATP1A1 (ATPase Na+/K+ transporting subunit alpha 1)
- ZNF839 (zinc finger protein 839)
- UBQLN2 (ubiquilin 2)
- AP2S1 (adaptor related protein complex 2 subunit sigma 1)
- ZSCAN12 (zinc finger and SCAN domain containing 12)
- MSX1 (msh homeobox 1)
- C1orf116 (chromosome 1 open reading frame 116)
- POLR1HASP (POLR1H antisense, pseudogene)
- CHD8 (chromodomain helicase DNA binding protein 8)
- INKA2 (inka box actin regulator 2)
- FAM149B1 (family with sequence similarity 149 member B1)
- RAMP2 (receptor activity modifying protein 2)
- CD44 (CD44 molecule (IN blood group))
- AMDHD2 (amidohydrolase domain containing 2)
- ZZEF1 (zinc finger ZZ-type and EF-hand domain containing 1)
- ZNHIT1 (zinc finger HIT-type containing 1)
- P4HA2 (prolyl 4-hydroxylase subunit alpha 2)
- ARHGAP35 (Rho GTPase activating protein 35)
- COCH (cochlin)
- CDC40 (cell division cycle 40)
- EI24 (EI24 autophagy associated transmembrane protein)
- CTSZ (cathepsin Z)
- NABP2 (nucleic acid binding protein 2)
- AURKA (aurora kinase A)
- SMAD3 (SMAD family member 3)
- CD47 (CD47 molecule)
- IL22RA1 (interleukin 22 receptor subunit alpha 1)
- NPR2 (natriuretic peptide receptor 2)
- EN2 (engrailed homeobox 2)
- ZSCAN16 (zinc finger and SCAN domain containing 16)
- DLEC1 (DLEC1 cilia and flagella associated protein)
- HNF4G (hepatocyte nuclear factor 4 gamma)
- BCLAF1 (BCL2 associated transcription factor 1)
- ATP2B1 (ATPase plasma membrane Ca2+ transporting 1)
- TCP10L3 (t-complex 10 like 3 (pseudogene))
- ARHGEF17 (Rho guanine nucleotide exchange factor 17)
- ZP2 (zona pellucida glycoprotein 2)
- NABP1 (nucleic acid binding protein 1)
- ZYX (zyxin)
- ZNF93 (zinc finger protein 93)
- ZRSR2 (zinc finger CCCH-type, RNA binding motif and serine/arginine rich 2)
- HOMER2 (homer scaffold protein 2)
- FGF5 (fibroblast growth factor 5)
- APBB2 (amyloid beta precursor protein binding family B member 2)
- PRCP (prolylcarboxypeptidase)
- AASS (aminoadipate-semialdehyde synthase)
- DSG2 (desmoglein 2)
- BRAP (BRCA1 associated protein)
- ABHD5 (abhydrolase domain containing 5, lysophosphatidic acid acyltransferase)
- CAB39 (calcium binding protein 39)
- ASMT (acetylserotonin O-methyltransferase)
- RASGRF1 (Ras protein specific guanine nucleotide releasing factor 1)
- C11orf71 (chromosome 11 open reading frame 71)
- PRY (PTPN13 like Y-linked)
- LIMCH1 (LIM and calponin homology domains 1)
- CALHM2 (calcium homeostasis modulator family member 2)
- CTRB2 (chymotrypsinogen B2)
- ITGB4 (integrin subunit beta 4)
- DSN1 (DSN1 component of MIS12 kinetochore complex)
- CCND2 (cyclin D2)
- SZRD1 (SUZ RNA binding domain containing 1)
- ARHGAP28 (Rho GTPase activating protein 28)
- NPM1 (nucleophosmin 1)
- RRP1B (ribosomal RNA processing 1B)
- TAOK2 (TAO kinase 2)
- PRDM2 (PR/SET domain 2)
- ZNRF4 (zinc and ring finger 4)
- FAM174C (family with sequence similarity 174 member C)
- KHDRBS3 (KH RNA binding domain containing, signal transduction associated 3)
- ODR4 (odr-4 GPCR localization factor homolog)
- H2BC4 (H2B clustered histone 4)
- CCDC59 (coiled-coil domain containing 59)

Down-regulated or lower (37):
ADAMTS2, AHCYL2, ALOX5AP, ARL3, ASAP3, ATN1, AUH, BMP1, CAPN1, CENPC, CLCA2, COMT, CUL4B, DFFB, DMAC2L, DNAJC4, DPY19L2P2, EML3, EPHB1, FAM120A, GRK2, GTF3A, HFE, HSPH1, KNOP1,
LINC00574, LRP10, MELK, NGRN, NOP14-AS1, OGT, PSMB10, RAB21, RECK, RERGL, RFX5, RMI1
